Gene list: CPC008 A375 6H-BRD-K95495709-10.0
Species: Homo sapiens
Database: Enrichr library LINCS L1000 Chem Pert
Set type: genes differentially expressed after treatment with a drug or compound
Resource: https://clue.io/

Up-regulated or higher (20):
ADGRE5, ARFGAP1, ATP2A3, ATXN7L1, C1orf35, CA14, CDHR1, CPN2, CREB1, DNAJC22, ECE2, ECPAS, EEF1D, FAM234B, NOX4, PGRMC1, PLK1, PTK2B, SBSPON, SYNGR3

Down-regulated or lower (11):
- AKR1C1 (aldo-keto reductase family 1 member C1)
- CRY2 (cryptochrome circadian regulator 2)
- DOCK6 (dedicator of cytokinesis 6)
- ELAVL1 (ELAV like RNA binding protein 1)
- HSPG2 (heparan sulfate proteoglycan 2)
- HSPH1 (heat shock protein family H (Hsp110) member 1)
- IGHM (immunoglobulin heavy constant mu)
- LHCGR (luteinizing hormone/choriogonadotropin receptor)
- MELK (maternal embryonic leucine zipper kinase)
- NFIB (nuclear factor I B)
- ZSCAN12 (zinc finger and SCAN domain containing 12)
